# AA-16-HV95_0.1uM

Organism: Homo sapiens
Source: Harmonizome dataset NIBR DRUG-seq U2OS MoA Box Gene Expression Profiles
Set type: drug perturbation
Association: gene-drug perturbation associations by differential expression of gene following drug perturbation
Measurement: gene expression by RNA-seq

Dose=0.1uM (Novartis)

Increased expression (2):
TMEM258 MYL6
